Set: CRCGN011_HEPG2_24H:A13
Species: Homo sapiens
Database: Harmonizome dataset Carcinogenome Chemical Perturbation Carcinogenicity Signatures
Description: m-phenylenediamine.2hcl 40.0 um perturbation at 24 h in HEPG2 (Carcinogenome)
Set type: small molecule perturbation
Association: gene-small molecule perturbation associations by differential expression of gene following small molecule perturbation
Measurement: gene expression by L1000 assay

Increased expression (21):
- PPARG (peroxisome proliferator activated receptor gamma)
- STIMATE (STIM activating enhancer)
- ABCC5 (ATP binding cassette subfamily C member 5)
- ADAM10 (ADAM metallopeptidase domain 10)
- MAP7 (microtubule associated protein 7)
- FZD7 (frizzled class receptor 7)
- SSBP2 (single stranded DNA binding protein 2)
- PFKL (phosphofructokinase, liver type)
- CHN1 (chimerin 1)
- NOL3 (nucleolar protein 3)
- UBE2L6 (ubiquitin conjugating enzyme E2 L6)
- WASF3 (WASP family member 3)
- IKZF1 (IKAROS family zinc finger 1)
- ARID4B (AT-rich interaction domain 4B)
- ZNF589 (zinc finger protein 589)
- DIPK1A (divergent protein kinase domain 1A)
- HMGN3 (high mobility group nucleosomal binding domain 3)
- VGLL4 (vestigial like family member 4)
- MAGEA6 (MAGE family member A6)
- SORBS3 (sorbin and SH3 domain containing 3)
- SLC25A46 (solute carrier family 25 member 46)

Decreased expression (20):
- CD320 (CD320 molecule)
- TM9SF3 (transmembrane 9 superfamily member 3)
- MRPS2 (mitochondrial ribosomal protein S2)
- LDHD (lactate dehydrogenase D)
- HSD17B11 (hydroxysteroid 17-beta dehydrogenase 11)
- DHRS7 (dehydrogenase/reductase 7)
- PKIG (cAMP-dependent protein kinase inhibitor gamma)
- PCNA (proliferating cell nuclear antigen)
- AZGP1 (alpha-2-glycoprotein 1, zinc-binding)
- GDF15 (growth differentiation factor 15)
- ALDH7A1 (aldehyde dehydrogenase 7 family member A1)
- WASHC4 (WASH complex subunit 4)
- ACAA1 (acetyl-CoA acyltransferase 1)
- SLC35F2 (solute carrier family 35 member F2)
- IPO13 (importin 13)
- RNF38 (ring finger protein 38)
- SULT2B1 (sulfotransferase family 2B member 1)
- ACADL (acyl-CoA dehydrogenase long chain)
- DEAF1 (DEAF1 transcription factor)
- GADD45G (growth arrest and DNA damage inducible gamma)
